PRRX1 SIRNA MDAMB231 HUMAN GSE79586 RNASEQ DOWN
Homo sapiens, ChEA3 benchmark signatures

Content: genes that go down after a single transcription factor is knocked out, knocked down or overexpressed (GEO study)

Genes (248):
ACLY, ACTR2, ADAM10, ADAM9, ADD3, AGRN, AHNAK, ALCAM, ALDOA, ANLN, API5, APLP2, ARF4, ARHGEF12, ARL6IP1, ARPC1A, ASPM, ATAD2, ATP2A2, ATP6V1D, AXL, BASP1, BCLAF1, BNIP3, BUB1,
BUB3, BZW1, CALD1, CALM3, CALR, CANX, CAV1, CAVIN1, CCDC80, CCNA2, CCNB1, CD164, CD2AP, CDC20, CDC27, CDC42EP3, CEMIP, CFB, CKAP5, CMTM6, CNN3, COL12A1, COL8A1, COPB1, CORO1C,
CREB3L2, CRIM1, CRTAP, CTDSP2, CTNNAL1, CTSB, CYBRD1, DDIT4, DDX17, DEK, DENND10, DIAPH3, DKK1, DNPEP, ECT2, EDIL3, EFEMP1, EID1, EIF4EBP2, EIF6, ELOVL6, ENO1, ERO1A, ESYT2, EXT1,
FAM120A, FAM20C, FAM3C, FAT4, FGFR1, FLNA, FLOT1, FN1, FOSL1, FOXN3, FSTL1, FZD7, GALNT18, GANAB, GAPDH, GAS6, GBE1, GINM1, GRB2, GSTP1, H6PD, HADHA, HEG1, HIF1A, HMGN2,
HNRNPH1, HP1BP3, HSP90B1, HSPA5, HTRA1, IGFBP7, INSIG1, IQGAP1, IQGAP3, ITGA3, KIF20A, KIF23, KIF2C, KPNB1, KRT18, KRT19, L1CAM, LAMC1, LAPTM4A, LDHA, LIMCH1, LMNB2, LOX, LOXL4, LRRC61,
LYPLA1, MAP1LC3B, MCM3, MCM4, MET, MGST1, MKI67, MOB1A, MSN, MTOR, MXRA7, MYL12B, MYLK, MYO1E, NAMPT, NAV2, NCAPD2, NME2, NNMT, NOTCH2, NR3C1, NRAS, NSD2, NT5E, NUSAP1,
OAZ1, OSMR, P4HA1, P4HB, PABPC4, PAICS, PCNX4, PDE4DIP, PDIA3, PDIA6, PEF1, PERP, PFDN5, PGAM4, PGK1, PHF10, PKM, PLAU, PLOD2, PLP2, PLS3, PNMA2, PPIB, PPP6C, PRKDC,
PRMT1, PRSS23, PTP4A1, PTP4A2, PTPN1, PTPRM, PTTG1IP, QKI, RAB7A, RCN1, RHOBTB3, RPL15, RPL37A, RPS18, RPS8, RTN4, S100A11, SDCBP, SEC23A, SEC24D, SEC31A, SEPTIN7, SERINC1, SERPINB1, SGMS2,
SH3BP4, SH3GLB1, SLC2A1, SMC3, SNX7, SORT1, SPTBN1, STK38, SUMF2, SUMO3, SURF4, TAB2, TACC1, TAOK1, TARS1, TGFBI, TGFBR2, TGOLN2, THBS1, TIMP3, TLN1, TMED10, TMEM123, TMEM245, TMEM248,
TOP2A, TPI1, TPM4, TPX2, TRIM8, TUBA1B, TUBA1C, TUBB2A, TWSG1, TXN, TXNDC5, TYMS, UBA3, UBE2H, VDAC1, VIM, WRNIP1, XPO1, XPO7, XPOT, YWHAZ, ZBTB38, ZNF395
